HDAC10
Homo sapiens, CM4AI KOLF21J CRISPRi Gene Perturbation Atlas, Harmonizome

Up-regulated genes (258):
EED, GNG13, PCYOX1, TMPRSS7, IFIT1B, IL12RB1, NCF1, BARD1, LOC124906892, GPRC5D, OOSP3, CAPN14, NPFFR1, DMRT1, PLCXD3, ADH1A, ARGFX, HTR3B, WFDC10A, TBC1D21, PTPRS, BORCS7, ALOXE3, PRKCSH, ZFP36L1,
LCN1, MAGED4, COL11A2, PDK4, ROPN1B, PTCRA, BLNK, NINJ2, GPRC5C, ARHGAP31, SHCBP1L, OR2A42, WDR74, PCDHGB6, SCN5A, NACA2, PYROXD1, IL22RA1, PSMA1, PRR4, FAM240C, SLC2A9, PSMD7, NDUFA12, ICAM5,
CINP, RXFP2, NTRK2, ASCL3, SP7, EFNA1, ATP13A5, PTP4A1, GARIN6, ADRA1D, SLC61A1, ZNRF2, CYB561D2, GALNTL5, C20orf204, CAMK2B, BARX2, TUBAL3, OGFOD3, YIPF7, ADGRF5, CHRM4, NEU4, SLC15A5, HTRA4,
LPA, RNFT2, GRAPL, MAP3K6, DCST2, FAAH, SEL1L2, CPT1C, LGR6, TEX26, HS3ST6, TRIM15, TXNDC16, SAMD5, FAM43B, PF4V1, ASB9, KIF3A, SAMD7, LMX1B, OR52N1, SYT15, DMP1, ARFIP1, F2RL2,
CALCA, FKBP3, BCAS4, BDKRB2, RAN, H2BC3, CD70, P2RY2, MAP3K19, CLIC5, DR1, IGSF3, MS4A3, ZCWPW1, PPBP, RIDA, ABCA9, DNAH10, HLA-DOB, ERAS, INHBB, SPINK6, PLAAT4, ST6GALNAC1, NFAM1,
RSAD2, PRTN3, ANKRD65, TMEM176A, RSPH10B, TBC1D3I, PCDHGA12, CALCOCO1, FUZ, GAL3ST2, FAM177B, FAM163A, TMEM86A, SLC30A5, FABP12, SPESP1, C10orf53, CAPN6, FGF7, TEX55, KCNF1, BPIFA2, TSGA13, DRC2, PPCS,
SPRR2F, RUVBL2, SIX6, ARHGAP32, SPMIP9, SLC22A24, SLC26A4, PCDHA3, MUCL3, REXO5, SCP2, UTS2B, LY6G6C, DEFB136, SRM, CNOT12, HERPUD1, CLDN5, SMPD1, FMO1, HEXB, NPFF, NUBPL, SLC10A6, HPF1,
PRKCA, TTC9B, LHFPL7, OR11G2, TTLL6, MB, PRDM12, CRBN, KLHL11, TIMD4, TMEM204, ITGB2, ZNF230, NUP54, LRRN4CL, FDXACB1, PROM2, NPAS4, CEP89, GABRA4, MGAM2, FYB1, SYT5, NTNG2, SRI,
ANKRD52, CCDC116, C1orf87, GDF6, HNRNPH2, PCDHA7, RGPD4, GZMM, OPRL1, ISX, ACSBG2, GPR20, F2RL3, CCN6, CDC20B, SMCO3, CPLANE2, ZNF613, PNLIPRP1, TMOD4, CACNA1S, FUCA2, RARB, PSMD13, EFCAB12,
SLC22A9, TMEM263, JAML, ATOH7, ALG12, SLC22A13, ARHGAP15, GCSH, ANKRD18A, GOLGA8H, CHEK2, CLEC4G, ACVRL1, SPINK14, NCR3, HCN2, PRM2, APOE, LCN15, MAF, LYSMD1, PSG8, CKAP2, VCX3B, C10orf90,
SMAD5, CIMIP3, PRG2, SH2D1A, EPOP, TTC16, CLDN22, BDH1
